# ADGRB2

Organism: Homo sapiens
Source: CM4AI KOLF21J CRISPRi Gene Perturbation Atlas, Harmonizome

Up-regulated genes (311):
ALDH3B1, MUC17, DHRS7C, SOST, ITGB2, COMP, COX7A2L, HDAC3, TMEM86B, ALG9, KLK3, SERPINB5, CHRNA1, HRG, RNFT1, ZNF267, GABRR1, SMPD3, GUSB, ABCA10, OGFR, LYG1, TP53INP1, TTLL9, CDHR5,
HTR3B, PTH2, LGR5, CDH17, ARR3, CAPN9, CD226, RDH8, OR10AG1, LMX1B, CHI3L2, WDR64, GBP6, TBC1D10C, TXNDC8, OTOP2, CUX1, TMEM121, GRAP2, CCDC92, SHC1, SH2D1B, CABP4, ZNF726, LRRC8B,
FBXO21, SYNJ2, FIBIN, MYLK2, CIMAP1B, PGA5, CFAP119, IGF2, B3GNT8, LTB4R2, CARNS1, MTMR11, LOC122539214, IL22RA1, DNAH12, MED22, VPS45, RHAG, SLC5A7, FAM3A, DLK2, HPR, CEMP1, TEKT5, TAS2R50,
CFAP298, OR52N4, USP21, TMC2, PLPP4, SYCP1, SIPA1, KIF23, CHRNB2, RAVER2, MORC1, FAM177B, EOMES, S100Z, SYT15, IER5L, HOMER3, PRH2, AGAP2, NPIPA8, NPIPB8, CEBPG, CLDN16, CDH15, CCDC178,
LECT2, SNX12, VAT1, NUTM2A, ITGB3, CEACAM16, B3GNT3, SULT6B1, PEAK3, TRAF3IP3, FOXR1, ADPRH, SLC22A14, FOXJ1, ENTPD3, PLGLB1, CX3CL1, LPO, TAS1R2, EIF3CL, PMCH, OR56A3, MAP1A, SPI1, SPC25,
MYO1C, THSD8, SIRPG, AQP10, PCDHB5, YIPF5, ZSCAN26, CHST5, NANOS2, RSPH14, CHRNB3, HKDC1, APOA5, PTPRH, VAV1, LY96, BMP3, DNAH1, GTSF1, CCNG2, GYS2, FOLR1, TICAM1, KCNK10, NDUFB8,
CCL25, TMTC3, CABCOCO1, FAM153A, ZC3H12D, TLDC2, SNX18, PA2G4, BPNT2, CATIP, RSPO3, FCMR, MS4A6E, DDX11, KRTAP5-5, LYZL6, TBPL2, IFIT1B, ADH1B, SAMD11, CEACAM20, LAPTM5, RAB40B, COL6A3, CFAP54,
PLXNA2, PNLIPRP1, UNC5CL, SERPINE3, FRK, DTHD1, CNTN2, PDE6A, RAB41, MEX3D, C9orf152, RSPH10B, PRPF3, ACSS3, ANKFN1, CTPS2, HEATR9, STK38, CHADL, HRH2, KCNA5, CPNE5, DDX47, SLITRK1, ZNF383,
PIP5K1A, TMEM100, ZDHHC7, TEX11, CPXM1, VIT, COX4I1, LBHD1, RIMBP3C, CD96, SPAG6, HBZ, SLC22A10, VSIG8, HMGB4, RAI2, VPS51, LHFPL7, CDKN2D, NES, A1CF, DQX1, NCAPH2, FAAP100, C2orf78,
EBLN1, ZNF747, ZNF211, GCOM1, CALML6, FLYWCH1, TEX53, SDHC, B4GALNT1, LMNTD2, NAA10, TCAF2, LRRC56, PCDHGB4, EIF5A2, CST11, ZNF664-RFLNA, AMBRA1, AWAT1, CCR9, DNTTIP2, TRIM55, POMC, ACCSL, PANX2,
CACNA1I, TMEM250, SNAI2, SVOP, CRLF2, GSTT2B, MAP3K7, TUT4, NXNL1, TYR, NAA60, ARHGEF33, ANKRD62, RIPPLY2, AKR1C2, NCKAP1L, INSIG1, OR52P1, DPEP1, MYG1, FAABTP, CCDC152, PHEX, TMEM176B, GPR12,
RGS4, OPN4, SPMIP10, F5, NLRP9, WTIP, HAL, POU4F3, SGTB, CD1C, ERVFRD-1, TGM4, ABCA8, FAM135B, ABCC1, PTGER2, NPIPA5, BTG4, CTSS, JRKL, IQCF1, SOWAHB, H2BC14, CD160, BBS5,
CSTA, IPO13, ANKRD33, CNTNAP4, CBY2, CTXN2, BTNL3, OC90, TSKS, VWA3A, MAP3K19
